Organism: Homo sapiens
Source: Harmonizome dataset Carcinogenome Chemical Perturbation Carcinogenicity Signatures
Set type: small molecule perturbation
Association: gene-small molecule perturbation associations by differential expression of gene following small molecule perturbation
Measurement: gene expression by L1000 assay

Increased expression (19):
- WIF1 (Wnt inhibitory factor 1)
- CIAO3 (cytosolic iron-sulfur assembly component 3)
- SPAG4 (sperm associated antigen 4)
- HBA1 (hemoglobin subunit alpha 1)
- HYOU1 (hypoxia up-regulated 1)
- TIPARP (TCDD inducible poly(ADP-ribose) polymerase)
- HAT1 (histone acetyltransferase 1)
- GALNS (galactosamine (N-acetyl)-6-sulfatase)
- KLHL21 (kelch like family member 21)
- PPBP (pro-platelet basic protein)
- ST6GALNAC2 (ST6 N-acetylgalactosaminide alpha-2,6-sialyltransferase 2)
- CTNNBL1 (catenin beta like 1)
- ANTKMT (adenine nucleotide translocase lysine methyltransferase)
- SMIM40 (small integral membrane protein 40)
- TGIF1 (TGFB induced factor homeobox 1)
- NT5DC2 (5'-nucleotidase domain containing 2)
- HBB (hemoglobin subunit beta)
- SMARCAL1 (SNF2 related chromatin remodeling annealing helicase 1)
- MPHOSPH6 (M-phase phosphoprotein 6)

Decreased expression (27):
PSME1, NPDC1, FNBP1, STAT1, MRPL33, ADAMTS1, DMAC2L, LGALS3BP, ANKRD40, RET, LOC124908558, EI24, ACKR1, JTB, TACC1, NUP210, UBE2J1, L2HGDH, SFSWAP, TADA2A, TGFBR3, CYFIP2, METTL16, KMT5A, ISCU,
SELL, PLS3

Gene set: CRCGN015_MCF10A_48H:C02
tryptamine 33.33 um perturbation at 48 h in MCF10A (Carcinogenome)
